Organism: Homo sapiens
Source: Harmonizome dataset LINCS L1000 CMAP Chemical Perturbation Consensus Signatures
Set type: small molecule perturbation
Association: gene-small molecule associations by differential expression of gene following small molecule perturbation
Measurement: gene expression by L1000 assay

Increased expression (200):
HSPA13, GFPT1, TXNRD1, EDEM3, SLC2A3, ASNS, MORF4L2, SEM1, YARS1, MCFD2, ST3GAL6, CHORDC1, XBP1, TMED5, CLINT1, FBXO34, NDEL1, ARHGAP26, DNAJB9, OXSR1, RNF44, IFRD1, AGTPBP1, USP32P2, TRIB3,
TRIB1, JAG1, SLC12A6, SERPINB2, SH2B3, AREG, YTHDC1, RGN, GALK2, GLRX, SEL1L, SCN3A, GUCY1B1, STAM, ARHGEF2, NUMB, IL4R, NAMPT, DUSP5, HIPK1, ANKS1A, LARP6, SH3YL1, SERPINB1, PELI2,
SARS1, PHACTR1, DDIT4, C9orf78, ZFP36, XPOT, ELMO1, FCHSD2, N4BP1, RPL7A, EIF2AK3, TAF9, TRIM24, YPEL5, PGM3, DYRK3, CEBPB, SLC38A2, CD69, TIMP3, MTHFD2L, RPS10, TLR7, ARID4A, VPS8,
YRDC, NFASC, CRISPLD2, P2RX1, PPP1R15A, ACBD3, KHDRBS3, IL1A, SAMSN1, TBC1D4, DGKI, ATP2A2, FBXL4, GLS, MAN1A1, HIVEP1, SNAPC1, NPC1, TPP2, PPIA, NINJ2, CDC42EP3, TMEM260, CEACAM6, MZB1,
LTN1, CFL1, FAM30A, SIRPB1, VEGFA, MAP2K1, SLC43A1, FTH1, TMED7, DLGAP5, ZBTB43, JCHAIN, POFUT2, NFAT5, MXD1, SQLE, FPR1, ODR4, TSPYL5, ALOX5AP, PRRC1, LAMC1, INTS12, ARID3A, SEC23B,
TMEM33, STK17B, PJA2, BACH1, MAPK6, DNAJC3, IQCB1, IL24, CTH, ATP2C1, CYTIP, SERP1, NT5C2, CLCN6, TPT1, ATP6V0A2, SLC15A2, TIPARP, SVIL, FUT8, GPR183, LAMTOR3, UGDH, HERPUD1, RPS24,
RIOK3, SCARF1, PCK2, HK2, P4HA2, TCEAL4, SYCP1, TFB2M, NECAP1, RFPL3, ATP11B, RHCE, CTBS, PCDH17, IL1RAPL1, SELL, MFHAS1, KIF3C, FOSL2, TSC22D3, SENP6, TSC22D2, SOS2, FBXL14, RPS7,
DNAJB1, BTG1, USP25, PTPN22, ARID3B, ELL2, PADI4, RSRC2, STRN3, ATP2B1, BMP2K, STK38L, LRRC59, CSGALNACT2, IVNS1ABP, APBB1IP, BEX4, RAPGEF2, RIT1, JCAD, EAF2, ERO1A, NABP1, HSPA5, GTPBP4

Decreased expression (348):
ZNF771, IGFLR1, BCL7C, FBXL15, CYB561D2, S1PR5, DHX58, TRMU, MCRS1, KLHL22, ZSCAN2, SLC25A10, PEX2, STARD3, POLA2, MZT2A, CIB2, GPS1, ALPI, H2AC14, AP4M1, MLN, SNX17, AMHR2, ROR2,
H2AC13, ACADS, TIMP2, G6PC3, TXNRD2, HROB, RHOC, GNAI2, CIDEA, DTYMK, TBX1, SSTR1, PGPEP1, HTR1D, PTPN18, GJA3, SLC15A1, NPBWR2, PSPN, NCAPH, ABCD1, ILKAP, IFI35, SLC25A1, PLA2G7,
NAP1L4, NUDT18, ZNF785, TYMP, CAMK1, EFNA4, PRDM12, HYI, HTR1A, APEH, ZNF440, PCDHA10, PODXL2, CNP, TRMT2A, OSBPL7, ARF5, PIDD1, TEX264, ZNF76, STK25, NECAB3, SCCPDH, POM121L2, POLD1,
MAPK11, MAP4K1, CEP131, CLEC10A, RPS6KA1, TELO2, NEUROG3, RPS9, CENPX, MRPL41, NCAPH2, LMF2, THAP7, UNC119, GPR137, MAPK3, RRP7A, COL9A3, CCHCR1, MTG1, CASZ1, H4C7, NAAA, RASSF1, ACSM1,
NFIB, NCKIPSD, SLC12A4, BAG1, C1orf35, MYCNOS, TBC1D22A, BCAP31, GPAA1, AURKB, PAFAH2, ACVRL1, FKBP10, H2AC18, GFER, WNT11, MBD3, ANKLE2, BTD, TXNRD3, PIK3C2B, TWF2, KCNK13, CBX8, THOP1,
ACSF2, SDHA, FRMD1, SLC35F6, DDB2, SLC39A1, PRORP, MTCH2, ZNF205-AS1, HPS6, PKMYT1, NAGLU, MXD4, CNTFR, CTSW, CLN6, PPIEL, DNPH1, ABCB8, MRM1, CACNA1E, FZD2, MGMT, AP2M1, SLC25A42,
ECHS1, FLOT2, COASY, LANCL2, PPP1R37, CHMP6, LIG1, CPS1, CDKN2C, TCIRG1, NF2, OXLD1, RTEL1, BLTP2, EVA1B, AKT1, IPO8, FANCC, LHX2, SECTM1, SLC25A11, GTF2H4, CLDN11, TK1, CCDC57,
TBC1D30, TSSC4, PRPF19, ARL6IP4, SLC2A11, IL17RC, NELFB, ABHD11, GUCY1B2, CD151, H1-1, ACR, NPPC, MNMIP1, SP110, PYCR3, POP4, DUS2, MYBL1, ABO, SLC6A20, GPD1, DLX4, E2F1, CST6,
ECH1, DGKQ, THRB, NRBP1, PRDM8, CARD14, POLM, ASPSCR1, IDH3G, POLR2E, KIFC1, HIRIP3, NAA10, TEDC2, PIGB, TMEM223, AGBL5, HTR3A, SNTA1, SLC7A4, MKS1, MDK, FGF3, NBR2, MXD3,
LTBP4, LYPLA2, EIF4A1, SGTA, OAZ2, SLC25A20, SMPD2, LINC01587, FKBPL, RPL13P5, KIR3DL1, GUCY2D, PGAP2, H4C1, PPP2R2D, DDX23, NPFFR1, HOXB7, TMUB2, WDR62, SNF8, SMARCB1, PLXNA3, DNASE1L2, SYMPK,
KCTD17, UCKL1, ERAL1, GPR68, C1QL1, PSMB8, B3GALT5, PRKAG1, NDUFAF3, PPCS, MAP3K3, ZFP36L1, SLC29A3, HYAL2, MCMBP, TRPC2, PEX16, EFNA2, TMEM62, BIRC5, TRPM8, DYRK1B, ST3GAL4, HDAC11, THOC5,
NAGPA, TREX2, RAC3, INTS5, TAOK2, FADS3, ZDHHC14, PLP2, SLC67A1-AS, ADGRB2, GPX4, TPSG1, WNT4, TRIM45, PAX3, MAPK4, MYDGF, FGF18, IFT54, UBIAD1, NMUR1, TLX3, CIDEC, PSKH1, SMO,
CAPN10, AKR7A3, TUBGCP2, CUL9, PRLH, ZNF428, CABP5, MRPL12, RECQL5, SORBS3, FOXB1, TLX1, TRNAU1AP, CTSD, PTDSS2, PACSIN3, ARPC1B, SDHAP1, H1-3, TMEM143, AANAT, SHMT1, SLC68A1, DGCR6L, ERBB2,
TEX28, GSC2, H1-10, POLL, TAS2R13, CD63, CHMP1A, EYA4, EXOSC9, WDR4, DCTPP1, ADGRB1, LORICRIN, HESX1, LIPE, SNED1, INTS1, PMVK, HAUS7, REX1BD, P2RX3, GNB3, ASF1B

Set: BRD-K45833502
